Organism: Homo sapiens
Source: Enrichr library RNAseq Automatic GEO Signatures Human
Set type: genes differentially expressed between conditions of a GEO RNA-seq study

Up-regulated or higher (250):
ABCF2, ACVRL1, ADAM15, AFAP1L1, AFAP1L2, AFF3, AIF1L, AK4, ANK2, ANKRD1, AP000275.65, AP000304.12, APCDD1L, APLN, AR, ARHGAP31, ARHGDIB, ARRDC3, ATP8A1, B3GALNT1, B4GALNT3, BACH2, BHLHE41, BICDL1, BOC,
BX004987.1, C1orf115, C4A, C6orf132, C8orf44-SGK3, CA12, CA8, CALD1, CARD11, CASS4, CCDC144NL, CCDC152, CCND1, CD163L1, CD24, CECR2, CGB5, CHD7, CHMP4C, CHPF, CHST11, CHST2, CLEC11A, CLEC3B, CLMP,
CMKLR2, COLGALT2, COTL1, CPNE8, CSNK2A3, CYCSP6, CYP24A1, DAAM2, DES, DMKN, DOCK4, DRC11, DUSP5, ECSCR, EDN2, EML1, ENTREP1, ERMP1, ETV5, FAM89A, FCGBP, FGFR1, GABBR2, GALNT18, GAS6,
GATA3, GATA6, GJA1, GLIS2, GNPDA1, GPR85, GPSM3, HERPUD1, HMGN3, IER2, IFRD1, IGFBP4, IGFBP6, IL20RB, IL6R, IMPDH1, INTS6L, IP6K3, ITGA2, ITGA6, ITGB2, ITPKB, JPH1, KCNIP3, KCNK2,
KCNN4, KCNQ3, KCTD12, KIAA1549, KIAA1549L, KISS1, LAMB3, LGI2, LOXL4, LRRC32, LRRN4, LYPD8, MAGEA2B, MAGEA3, MAGEB2, MAPK10, MCC, MEDAG, MFAP5, MGLL, MIR1915HG, MKRN3, MME, MMP14, MOB3B,
MOK, MRAP2, MRGPRF, MT1E, MTSS1, MTUS1, MYEOV, MYO10, NAT2, NCOR1P1, NDRG1, NDUFAB1, NECTIN4, NEO1, NFIX, NPIPB3, NXN, ODCP, OR7E19P, OSBPL6, PAMR1, PAPPA, PCDHGB5, PCSK5, PHACTR1,
PHLDA1, PKP1, PLAC1, PLCB4, PODXL, PPARGC1B, PPFIBP2, PRRX1, PSG11, PSTPIP1, PTGFRN, PXDNL, PXYLP1, RAB38, RFPL4A, RFPL4AL1, RGPD3, RGPD5, RGS10, RHOBTB1, RHOU, ROBO4, RP1-152L7.5, RP11-61L23.2, SAMD5,
SATB2, SEC16B, SELENOP, SEMA5A, SEMA7A, SERPINB7, SERPINH1, SH2D1A, SH3PXD2A, SHISA2, SHROOM2, SIGLEC7, SLC16A6, SLC1A3, SLC20A1, SLC25A13, SLC28A3, SLC2A14, SLC37A3, SLC4A4, SLC66A1LP, SMIM30, SMOC1, SMYD3, SNAI2,
SOX15, SPRY4, SRI, SRPX, SSBP1, ST3GAL1, ST6GAL1, STEAP3, STK10, SVEP1, SVIL, SYNE1, TAFA2, TBL1X, TBX3, TENM1, TES, TESPA1, TFPI2, TGFA, TGM2, THBD, TIE1, TIMP3, TMCC3,
TMEM139, TOX2, TPRXL, TRABD2B, TRIB2, TRIP6, TSPAN18, TUBB2B, UCP2, VAV2, VEPH1, VLDLR, VSTM1, WNT10B, ZC4H2, ZFP82, ZNF185, ZNF257, ZNF470, ZNF486, ZNF542P, ZNF582, ZNF658B, ZNF676, ZNF723

Down-regulated or lower (250):
ABCA5, AC004231.7, AC009950.1, ADAMTSL1, ADAP2, ADCY5, ADGRG6, ADGRL1, AGTR1, ALDH5A1, ALKBH5, ANKRD13A, AOX1, APLP1, APOLD1, AQP3, ARHGAP28, ARHGEF26, ARSJ, ASRGL1, ATP9A, AZI2, BEND7, BEX1, BICC1,
BMERB1, BTBD8, C10orf67, C1GALT1, C1QTNF3-AMACR, CAMK2B, CARD6, CBR3, CCDC50, CCDC85A, CCP110, CDC25C, CDC42EP3, CDH13, CDH2, CDKN2D, CEP97, CERS4, CHD3, CLCF1, CNP, CNTROB, CSPG5, CTD-2132N18.3, CTSF,
CTSV, CYFIP2, CYP26B1, CYTH3, DAAM1, DAB2, DBF4B, DCBLD1, DCBLD2, DCPH1, DEK, DIO2, DKK1, DNAJB5, DSC2, DSC3, DUSP1, DUSP14, EDEM1, ELAVL2, ELL2, ELOVL2, EPB41L5, EPHA4, ERBB3,
EVA1A, EXPH5, FAM110B, FAM124A, FBLN2, FBN1, FGF2, FILIP1L, FMN2, FNDC10, FOXP1, FYN, FZD6, GABRA3, GAD1, GAMT, GASK1B, GEM, GFRA1, GINM1, GJC1, GNAI1, GOPC, GPR87, GRAMD2B,
GREB1L, GRIP1, GRK3, GS1-114I9.3, GSTM3, HCAR1, HEXIM1, HIF1A, HINT3, HLX, HOXC6, HRH1, HSFX2, IL18, IL1RAP, IL7R, JUP, KATNA1, KATNAL1, KIF18B, KITLG, LAMA3, LARGE2, LIMCH1, LIPE,
LMBRD2, LMF1, LMO4, LPIN2, LRP4, LRRC37BP1, LYST, MAPRE2, MATN2, MDGA1, MICOS10-NBL1, MITF, MKX, MPP7, MTARC2, MTCL1, MYBL1, MYLK, NALCN, NDFIP2, NEDD1, NFYB, NGF, NHS, NPAS1,
NRIP1, NUCB2, NUP210, ODAD2, OLR1, OTUD1, P3H2, PALM, PAPSS2, PARD3B, PARVG, PAX6, PBX3, PCBD1, PCDHGC3, PCLO, PER3, PFKFB2, PGCKA1, PI4K2B, PLEKHM1, PLPP3, PLSCR4, PMP22, PNPT1,
POGLUT3, POSTN, PPM1D, PPP2R2B, PRRG4, PRRT4, PRSS3, PTK7, PTPRQ, PTPRS, RAB32, RANGRF, RAPGEF2, RBM24, RBP7, REEP1, REPS2, REV3L, RGMB, RGPD6, RHPN2, RNASET2, RNF150, RNF157, RNF20,
RP11-570P14.1, RPS6KA5, RUNX3, SAMD12, SAPCD2, SCD5, SCN8A, SEC22C, SECISBP2L, SEL1L3, SERAC1, SERPINB9, SH3BGRL, SIM1, SKIL, SLC16A2, SLC27A2, SLC2A3P1, SLC4A8, SMARCA1, SRGN, SS18, SSX2IP, STOX2, STPG1,
STX2, SUMO1P3, SYPL2, TCEAL8, TCEAL9, TEF, TENT5A, TFPI, TIAM2, TLE2, TLL1, TLX3, TM4SF1, TMEM215, TMTC1, TNFSF9, TOX, TRIM59, TUBA4A, UACA, ULK2, USP13, WDR44, ZFHX4, ZRANB1

Gene set: Satb2 Increased Anchorage-Independent Bronchial GSE75652 1
Study: GSE75652
